# EGFR RAD001 MCF7 6H:BRD-K64052750-001-04-3:0.0412

Organism: Homo sapiens
Source: KEA3, L1000FWD kinase drug targets library
Content: genes that change under drugs that target the kinase (L1000)

Genes (460):
A2M, AACS, ABAT, ABCG1, ABHD2, ABHD5, ABL1, ABLIM1, ACD, ACP5, ACTC1, ADGRF5, ADH1B, ADM, ADO, AGR2, AGTR1, AHR, AKAP12, ALDH1A1, ALDH5A1, ALDH6A1, ALOX5, AMOTL2, ANGPT1,
ANK3, ANPEP, AOX1, AP2B1, APOC1, APOE, AQP3, ARHGEF18, ARID5B, ARMCX1, ASPN, ATF3, ATP8B1, ATRX, AUTS2, AZGP1, BASP1, BCAS1, BCL6, BNIP3L, BPTF, BSG, BST2, BTF3, CA2,
CADM1, CAMK2N1, CAP2, CAPN2, CASP7, CAST, CCL13, CCL18, CCL5, CCN1, CCN3, CCND2, CCNG2, CD24, CD36, CD38, CD93, CDC20, CDH3, CEACAM6, CEBPG, CFI, CHGB, CHI3L1, CIB1,
CITED2, CLC, CLCN4, CLEC2B, CLEC3B, CMTM6, CNN1, COL15A1, COL1A1, COL1A2, COL2A1, COL5A2, COL6A2, COLEC12, COPS7A, CP, CPA3, CPM, CREB1, CRISP3, CRYAB, CSRP1, CST7, CTDSP2, CTNNA2,
CTSB, CUX1, CX3CR1, CXCL14, CXCL8, CXCL9, CXCR2, CYP21A2, DAPK1, DCP2, DDAH1, DDX24, DEFB1, DENND2D, DES, DHRS2, DIP2C, DIRAS2, DNAJB1, DNAJC6, DOCK9, DPP4, DSG1, DSG2, DUOX2,
DUSP2, EDNRB, EFEMP1, EHBP1, EIF1, EIF1AY, ELL2, EMC6, EMP2, EPAS1, EPN2, ERBB2, EXOSC4, EYA1, FABP5, FABP7, FAM3C, FASN, FBLN1, FBXL12, FCGBP, FCGR2B, FCGR2C, FEZ1, FGF9,
FKBP5, FLNA, FLOT2, FMO3, FOLR1, FOS, FOXA1, FUS, FUT8, G3BP1, GAB2, GATA2, GBP1, GCA, GPM6A, GPM6B, GSTM3, GUCY1A1, GUCY1B1, GZMK, H1-10, H2BC12, H2BC8, HAL, HBD,
HEY1, HLA-DRA, HLF, HOXA5, HOXB2, HPD, HS3ST1, HSPA1A, HSPB8, HTATIP2, HTR2B, ICAM2, ID3, ID4, IDH3A, IFI44L, IFT20, IGFBP5, IGHM, IL2RA, IL2RB, IMPA2, IQGAP1, IQGAP2, IRS1,
IRX5, ITPR2, JAG1, JUP, KBTBD11, KCNE4, KCNJ15, KCNMA1, KCTD12, KDM3A, KDM6A, KIAA0753, KLF5, KLHL21, KMO, KRT10, KYNU, LAT2, LCN2, LGALS1, LGALS3, LGALS4, LIF, LIMCH1, LPL,
LRP2, LTB, LTF, LYN, LYPD1, MAFB, MAN1A1, MAN1C1, MAP4, MAP7, MAST4, MATN2, MB, MBP, MCOLN1, MCUR1, MERTK, MFAP3L, MGAM, MGP, MLF2, MLPH, MME, MMP3, MMP7,
MN1, MNDA, MOXD1, MPP1, MS4A3, MS4A4A, MS4A6A, MSLN, MSMB, MSN, MTCL1, MTSS1, MUC5B, MYC, MYCN, MYH3, MYL1, MYO10, NAV3, NDN, NDUFA7, NEBL, NETO2, NGRN, NID1,
NKX3-1, NPRL2, NPTX2, NPY, NPY1R, NR4A2, NRCAM, NSD2, NUPR1, OPN3, OSBPL9, OXSR1, PACSIN2, PACSIN3, PALMD, PAWR, PBK, PBX1, PCDH9, PCK2, PCSK1, PDE2A, PDGFD, PDGFRA, PDZK1IP1,
PEG10, PELI2, PFN2, PHLDA1, PHLDA2, PIEZO1, PIK3CD, PIK3R1, PIP5K1B, PITPNC1, PLAAT3, PLAGL1, PLAT, PLCB1, PLIN2, PLLP, PNMA2, PNPLA6, PRDX2, PRG2, PRKD1, PRPF19, PRPF4, PRRC2C, PRSS21,
PTGES, PTK2, PTP4A1, PTX3, PVALB, PWP1, RAB11FIP2, RAB14, RAB26, RAC2, RAD23B, RASSF2, RBM3, RBP1, RBPJ, RCAN1, RCAN2, RETREG1, RHOB, RHOBTB3, RNF144A, RNF24, ROBO1, RPS5, RRBP1,
RTN1, RUBCNL, S100A6, S100P, SAMD4A, SAT1, SCD, SCG2, SCGB2A1, SCN3A, SDC2, SEC14L1, SELENOP, SEMA3C, SEMA4C, SEPTIN6, SERPINA3, SERPINB9, SERPINF1, SFN, SFRP1, SFRP4, SLC15A2, SLC16A1, SLC16A3,
SLC25A15, SLC26A2, SLC2A5, SLC35A3, SLC38A1, SLC6A14, SLC6A8, SLC7A11, SLCO2A1, SMARCD3, SNX10, SOAT1, SORD, SPINK1, SPINK4, SPINT2, SPOCK1, SPRY2, SPTBN1, SRGN, SRSF6, SRSF7, STAB1, STAT1, STC1,
STK24, STK26, STMN2, STOM, STX3, SULT1C2, SUPV3L1, SYNE1, SYNGR2, TACSTD2, TARBP1, TBC1D9B, TBL1XR1, TBPL1, TCN1, TFAP2A, TFF3, THBS4, TIE1, TNFAIP6, TNFSF10, TNNC1, TNNI2, TNNT1, TNPO1,
TP53I3, TPM1, TPR, TPSAB1, TPSB2, TRAK2, TREM1, TSPAN4, TSPAN7, TST, TTN, TUBB2A, TUFT1, TWIST1, UCHL1, UGT2B28, UPP1, VAPB, VCAN, VCL, VDAC1, VSIG4, WFDC2, WNT5A, XIST,
YBX3, YTHDF1, ZC3H12A, ZEB1, ZFP36L1, ZNF266, ZNF580, ZNF91, ZW10, ZYX
